# TGFB1I1

Organism: Homo sapiens
Source: Harmonizome dataset LINCS L1000 CMAP CRISPR Knockout Consensus Signatures
Set type: gene perturbation
Association: gene-gene associations by differential expression of gene A following perturbation of gene B
Measurement: gene expression by L1000 assay

transforming growth factor beta 1 induced transcript 1. This gene encodes a coactivator of the androgen receptor, a transcription factor which is activated by androgen and has a key role in male sexual differentiation. The encoded protein is thought to regulate androgen receptor activity and may have a role to play in the treatment of prostate cancer. Multiple transcript variants encoding different isoforms have been found for this gene. [provided by RefSeq, Sep 2009] (NCBI Entrez Gene Database, 7041)

Increased expression (250):
GNAS, MGLL, SYNGR3, PDZD2, XIC, NEFH, MT2A, TFPI2, OXTR, DHRS2, PBX3, CX3CR1, FLRT3, CTNND1, MSLN, HSPA1A, SORL1, A2M, AQP3, SMC1A, SCGB2A2, THBS4, MT1X, PNMA8A, CYP4B1,
RFTN1, AREG, MYH10, FABP4, STK10, ANOS1, TICAM1, NIBAN1, CX3CL1, MX1, ISG15, CD93, BRD4, ANKRD11, VWF, RGCC, PEG10, PDE8B, MKNK2, CNTN1, VIM, CLDN5, KRT18, MT1HL1, CSRP2,
SAMD4A, IRS2, ADGRF5, GLOD4, LIMCH1, IFI27, PFKFB3, C5AR1, AKAP12, MT1H, CLEC11A, SOX11, LOXL2, ANXA3, NXN, TNNC1, IGSF3, SLC43A3, PIK3CD, NPTX2, CDV3, TACSTD2, PXDN, GOLGA8A, GARRE1,
RPS6KA2, RASSF2, KPNB1, EMP2, LEF1, SLPI, BCL3, SPRY4, EGFL6, NRCAM, TNIP1, INSR, TTC39A, TENT5A, CDH5, RUNX1, SPARC, FGFR3, CA2, ARID4A, ZYX, ACTN4, EDNRA, FGFR1, RTN2,
TNS1, IFIT1, WWTR1, LCP1, AMOTL2, NID1, EPB41L2, MT1F, ARHGAP29, MMP1, MAP9, ITPKB, PSMA7, EEF1A2, IRAK1, SYCP2, NEBL, ZNF512B, PTPRE, HOMER1, LAPTM5, BCAT1, AHCYL1, SYNPO, RAD23A,
HOPX, DENND3, SHB, LONP1, RRBP1, BMP2, VCL, KCNJ16, PLXNA1, FZD2, NCOR2, SEMA5A, RBMS1, ABHD2, KAZN, GPX3, CDH3, FLII, TNS3, DYNLL1, HYOU1, FAM107A, LAMB1, JMJD6, RGS5,
PKD1P1, ZNF185, RETREG1, MAP7D1, DNAJA3, NFIB, ACD, OBSL1, ELAPOR1, PEG3, GPC3, ELF4, GOLGA8H, WARS1, TFAP2C, CD53, SLC38A1, PLLP, COL9A3, HCLS1, CLIP2, ATP6AP1, GAB2, SCRIB, LARP1,
STXBP2, TUBB6, TWIST1, NAV2, FLT1, GUSB, PFAS, SLC2A5, SPOCK2, PDGFC, SYT17, EPHA2, BASP1, MBL2, GMFG, RAB11FIP1, LYPD1, SEZ6L2, TYROBP, CLC, CELF2, LIPG, PPFIBP1, UCP2, NOLC1,
COQ8A, KLF7, PLEKHM1, STC2, HERC5, ANGPT2, ENTPD1, MATN2, NRIP3, COL1A1, CAD, SIDT2, ABCA3, NOP56, CRK, ESF1, SLIT2, COL9A2, CCND3, WWC1, HEY1, EIF5A, G0S2, WNT5A, ARHGAP45,
FJX1, SYNM, SCGB2A1, C1orf56, L1CAM, KCTD12, COL4A1, TLN1, EDN3, NES, KRT7, SPINT1, PTCH1, FBN2, FILIP1L, RNF4, NCOA3, PRKCA, PTN, CTSZ, TIMP1, LRIG1, LAMA5, MBOAT7, JUND

Decreased expression (249):
GAPDH, ZDHHC6, EIF1AY, CYP1B1, KDM5D, CCL20, AKR1C3, CHEK2, RPS4Y1, RPS5, IDO1, TMEM14B, CXCL5, GSTO1, PTK2, NTS, NAT1, CP, TIMM22, NUSAP1, AGTR1, REG1A, GPR88, NUPR1, TMEM158,
GPNMB, C1S, PSMD10, PPP3CA, GCNT3, APOBEC3G, SAR1B, SLC16A1, STEAP1, TMEM126B, TSPAN8, ACSL5, CKS2, HPGD, CRIP1, IGFBP5, SERPINA3, PSMB3, TPD52L1, SERPINB2, UAP1, ADAMDEC1, RBX1, RARRES1, TRAPPC2L,
BAG2, DEPTOR, EPS8, POLR2F, COMMD10, GLRX3, HNMT, GALNT1, SCRG1, UPK1B, CRYM, EEF1B2, TM7SF2, SELENOW, USP9Y, GCK, COXFA4, NDUFV2, ARPP19, RSL24D1, C11orf58, REG3A, GPX2, NPY, CD2,
RPL29, MRPL48, DDX3Y, CEACAM1, PLA2G7, NPM3, MRPL42, GTF2H5, GABRP, IFNG, CYP3A5, LTF, CSRP3, HLA-DOB, CTNNB1, ECI2, SDHAF3, FXYD2, TPSAB1, PIGR, ATF1, TMEM38B, POLB, GSTA1, PDCD10,
AP3S1, MYCN, ANO3, COMP, AIM2, TMC5, PAPSS1, PEX2, SIRT3, TATDN2, PRDX4, DEFA6, KRT19, DAPK1, TMEM106B, E2F2, H1-2, UGP2, SGMS1, CAPZA2, RPL13A, PROM1, CBY1, SELENOF, GLO1,
TOMM22, PDSS1, TNF, ALDOB, SPINK1, SLC17A3, PFDN5, NPR3, CD48, LUM, TWF1, SKIC8, SERP1, MMP12, ALG6, PRDX3, FBXO3, STK26, LGALS2, NMD3, RPS16, RAMP1, SLC44A4, PSMA2, ADH5,
PBLD, PPP1R3C, HLA-F-AS1, FAM3C, RPL14, CPB1, RPL3, RPL10A, LACTB2, NDUFB5, SYT1, PRKAR2B, DRG1, NDP, IL7, NCK1, COMMD3, ATG4A, BHMT, CSTB, IGFBP1, KDELR3, TSPAN6, SELENOT, CDKAL1,
HPSE, IL1B, SLC38A6, CXCL3, AP5M1, GLUL, TNFAIP6, P2RY14, GMDS, CXCL11, TOX3, RPS17, ACTL6A, PSMC6, NPC2, IL1RN, RNASE1, COG5, TBL1XR1, CRYL1, RPL5, FXYD1, ITGAV, H2AC6, LGR5,
MAD2L1, ZNF277, TMEM14A, SOD2, PPA2, MYOC, PSPH, LMBRD1, SRC, BET1, LGALS4, CLEC5A, HPGDS, LPAR1, AZF1, CRLF1, SPTSSA, AADAC, CLEC3B, KHK, GPN1, FAM171A1, CACNA1A, DMBT1, MGAT2,
UBE2E1, EVI2A, IGFBP2, CALD1, HIKESHI, CARMIL1, IGFBP6, UFD1, DUSP1, MMP14, PLA2G2A, PRPF39, PENK, NUDT2, CASP7, CITED2, DCLRE1A, BMI1, CLDND1, APOBEC3C, DDN, HSBP1, SKP1, GTF2A2

Link: https://ncbi.nlm.nih.gov/gene/7041
